# NME2

Organism: Homo sapiens
Source: Harmonizome dataset CM4AI KOLF21J CRISPRi Gene Perturbation Atlas
Set type: gene perturbation
Association: gene-gene perturbation associations by differential expression of gene A following perturbation of gene B
Measurement: gene expression by RNA-seq

NME/NM23 nucleoside diphosphate kinase 2. Nucleoside diphosphate kinase (NDK) exists as a hexamer composed of 'A' (encoded by NME1) and 'B' (encoded by this gene) isoforms. Multiple alternatively spliced transcript variants have been found for this gene. Read-through transcription from the neighboring upstream gene (NME1) generates naturally-occurring transcripts (NME1-NME2) that encode a fusion protein comprised of sequence sharing identity with each individual gene product. [provided by RefSeq, Nov 2010] (NCBI Entrez Gene Database, 4831)

Increased expression (218):
APOBEC3H, CLDN14, NUDT16L1, EFCAB3, PPP2R3B, OR56A1, TBX15, PROZ, SMTNL1, CD8B, LANCL3, HNF4A, HOGA1, KLHL1, TRIM66, SLCO2B1, CSNK1D, TMEM191B, RASSF10, SH2D7, SGPP2, ZBTB42, DRICH1, AKR1C4, UQCRFS1,
ADRB2, RAX, PDYN, EPPIN, PKP2, HES7, SERPINE3, TOMM20L, PSMC4, CORT, AURKAIP1, DPPA3, GTPBP2, OXT, LUZP1, TPPP, ABCA6, SLC22A7, HES2, SPAG8, GUF1, PTGER2, ZNF48, ASB10, BCL7C,
OPRL1, ADAD2, HCRTR2, ARSI, CA7, BSX, NOTUM, SLC10A5, PRMT6, PNMA6F, CFAP97, SLC2A2, TMPRSS4, SELL, TBX10, UGT2A1, LTK, FOXD4L5, WNT9B, GDF9, MGAT4D, GPR35, YIPF1, LOC124903372, TEX46,
CHCT1, DEFB131B, ATP5MGL, TRARG1, MSANTD5, MTSS2, CFAP65, GIPC3, LRRC71, FRK, CD6, KIRREL2, MYBPHL, HTR6, SLC6A7, ECSIT, USP26, CTRL, PI16, ADGRE3, LDHA, SIX6, SYCP2, C1QTNF2, C1QL3,
CXCL16, CCR6, IRF8, CLDN2, PCDHA2, CD300LG, SNRPN, ERVMER34-1, KNG1, SGCA, SMIM23, ODF4, PCDHGA3, IL40, CYP26B1, SLC31A2, KLK7, UTS2R, CTXN3, ITGB7, CGB7, GABRR1, CD248, JSRP1, CALHM1,
PLET1, TRADD, NIPAL3, ITGAL, SLC6A12, PAGE4, CLEC4D, TXNL1, TF, ARL2, CITED1, ELP5, ELP6, SERPINB8, KCNA2, ADAM18, FKBP1A, SLC17A3, SLC36A2, DEFB136, SLC38A3, NCR3, GLRB, RASL11B, SIGLEC15,
GPR68, INCA1, ATP10B, FANCL, PGR, UBXN10, ITGAD, PHOSPHO1, TRAM1L1, SLC51B, FGF18, ACSM5, IER5L, SLFN12L, PRND, DOHH, OMD, GNG8, LHB, FRMPD1, PPP1R3G, FGF9, CCDC89, PODN, G6PC2,
RBP4, IRX5, LPA, PRCP, CD38, TRMT10A, ERMN, CLEC7A, HSD17B13, CXCR2, TESPA1, HCRT, SPANXN3, QNG1, C11orf96, CCL17, CRYBB2, CLDN34, MTRF1, GAB4, FNDC1, GAGE10, MR1, GRIN1, TFAP2A,
HNRNPA3, TALDO1, AGGF1, HMGB3, VPS29, TBC1D14, BTBD1, LZTR1, TMEM192, SNX18, BNC2, RPN1, WDR1, RPP21, PROSER3, NKIRAS1, ATAD1, RND1

Decreased expression (130):
CFD, ITGB1BP1, MZF1, RBMS1, RASIP1, PTPRZ1, BBS12, KLRD1, RPP40, MEDAG, TTC21A, BCO2, TMTC2, LRRC27, NME2, DYNLT5, BBOF1, MYO9A, PI15, RXFP1, LRRTM1, RHOF, FBXL7, LSM1, ACTG2,
RFTN2, BTLA, TMEM100, PHKG1, UBE2K, UNC13D, UNC13C, TDRD1, ZSCAN22, PKP4, VSTM2A, PARP3, ARHGAP10, PRDM7, TRPA1, SAPCD1, BTBD9, PLPBP, CPHXL2, CARMIL3, FLACC1, PHAF1, SAMD15, ATP2B2, C1QL2,
GJA4, LIPG, ACTL8, PCDHA5, PTPRN, EDAR, PRRG4, TMEM196, FARP2, PDE1B, TAFA1, RAB3GAP2, PHF8, FAM209B, FBP2, DNAJC11, MAMDC4, MYO3B, ASAP1, SRRM2, RSBN1, ALPK1, DACT2, CER1, PDHX,
PCSK6, PCDH20, GFY, RFFL, FLRT3, PLCD4, SLC38A6, ZC3H12A, FGR, CEL, SERPINI2, FOXP2, ZMYND12, VCL, ELL3, DMWD, ADH6, ZFAND4, GRIK3, ARGFX, TK2, STX8, EPN3, ANKRD37, CELA2B,
CD177, MON2, SLC39A3, SKA1, ZNF114, CAP2, CLCN3, STRA6, PLEKHB1, TDRD5, TMEM238, GTPBP10, DDX23, PYM1, GLI3, ARC, ADAR, ATP6V1B2, FAM193A, RARS1, MGLL, CCDC68, DUSP4, CACNA2D3, KAT14,
BTBD18, CDNF, RAP1A, PPP2R2C, POFUT3
